Organism: Homo sapiens
Source: Harmonizome dataset Carcinogenome Chemical Perturbation Carcinogenicity Signatures
Set type: small molecule perturbation
Association: gene-small molecule perturbation associations by differential expression of gene following small molecule perturbation
Measurement: gene expression by L1000 assay

Increased expression (21):
CIAO3 NR3C1 IKBKE ABCC5 INPP4B CXCL2 UBQLN2 NOTCH1 AGL HMGCR HOXA10 ATP11B PPARG STIMATE MKNK1 SFTPB DENND2D SAA2 CCNF WFS1 DENR

Decreased expression (13):
CCNB2, MRPS16, SLC35F2, CDKN1B, VAT1, ARID5B, LDHD, NGRN, KDM3A, TMEM109, CSK, BPHL, CCNH

Set: CRCGN014_HEPG2_3H:P21
chlorphenamine 40.0 um perturbation at 3 h in HEPG2 (Carcinogenome)
